# Dinaciclib_MIA PaCa-2

Organism: Homo sapiens
Source: Harmonizome dataset Tahoe Therapeutics Tahoe 100M Perturbation Atlas
Set type: drug perturbation
Association: gene-drug perturbation associations by differential expression of gene following drug perturbation
Measurement: gene expression by RNA-seq

Dinaciclib perturbation in MIA PaCa-2 cell line (Tahoe Therapeutics)

Increased expression (100):
- HSP90AA1 (heat shock protein 90 alpha family class A member 1)
- HSP90AB1 (heat shock protein 90 alpha family class B member 1)
- HNRNPA2B1 (heterogeneous nuclear ribonucleoprotein A2/B1)
- KLF6 (KLF transcription factor 6)
- YBX1 (Y-box binding protein 1)
- KRT18 (keratin 18)
- RPS6 (ribosomal protein S6)
- EEF2 (eukaryotic translation elongation factor 2)
- TMSB4X (thymosin beta 4 X-linked)
- JUN (Jun proto-oncogene, AP-1 transcription factor subunit)
- HSPD1 (heat shock protein family D (Hsp60) member 1)
- PTMA (prothymosin alpha)
- HNRNPU (heterogeneous nuclear ribonucleoprotein U)
- RPS4X (ribosomal protein S4 X-linked)
- CALM2 (calmodulin 2)
- NPM1 (nucleophosmin 1)
- ANXA1 (annexin A1)
- RPS12 (ribosomal protein S12)
- RPL19 (ribosomal protein L19)
- RPS8 (ribosomal protein S8)
- RPS3 (ribosomal protein S3)
- POTEF (POTE ankyrin domain family member F)
- PABPC1 (poly(A) binding protein cytoplasmic 1)
- RPL37A (ribosomal protein L37a)
- BHLHE40 (basic helix-loop-helix family member e40)
- RPL11 (ribosomal protein L11)
- RPLP2 (ribosomal protein lateral stalk subunit P2)
- DNAJC5 (DnaJ heat shock protein family (Hsp40) member C5)
- RPS2 (ribosomal protein S2)
- TOP2A (DNA topoisomerase II alpha)
- TEX14 (testis expressed 14, intercellular bridge forming factor)
- RPL5 (ribosomal protein L5)
- SET (SET nuclear proto-oncogene)
- FTH1 (ferritin heavy chain 1)
- NUCKS1 (nuclear casein kinase and cyclin dependent kinase substrate 1)
- EMP1 (epithelial membrane protein 1)
- HMGB1 (high mobility group box 1)
- RPL26 (ribosomal protein L26)
- TPT1 (tumor protein, translationally-controlled 1)
- RPL8 (ribosomal protein L8)
- RPL23 (ribosomal protein L23)
- HNRNPA1 (heterogeneous nuclear ribonucleoprotein A1)
- RPL12 (ribosomal protein L12)
- RPLP1 (ribosomal protein lateral stalk subunit P1)
- RPS19 (ribosomal protein S19)
- RACK1 (receptor for activated C kinase 1)
- RPL13A (ribosomal protein L13a)
- RPS23 (ribosomal protein S23)
- RPS17 (ribosomal protein S17)
- FTL (ferritin light chain)
- RANBP1 (RAN binding protein 1)
- ALDH1A1 (aldehyde dehydrogenase 1 family member A1)
- PNN (pinin, desmosome associated protein)
- CSDE1 (cold shock domain containing E1)
- SFPQ (splicing factor proline and glutamine rich)
- RPS27A (ribosomal protein S27a)
- CCT6A (chaperonin containing TCP1 subunit 6A)
- DEK (DEK proto-oncogene)
- TPM3 (tropomyosin 3)
- SMC4 (structural maintenance of chromosomes 4)
- RPL9 (ribosomal protein L9)
- RPL18 (ribosomal protein L18)
- PRKDC (protein kinase, DNA-activated, catalytic subunit)
- YWHAB (tyrosine 3-monooxygenase/tryptophan 5-monooxygenase activation protein beta)
- HNRNPA3 (heterogeneous nuclear ribonucleoprotein A3)
- RPL35 (ribosomal protein L35)
- LMNA (lamin A/C)
- ARL5B (ARF like GTPase 5B)
- APLP2 (amyloid beta precursor like protein 2)
- ADGRG6 (adhesion G protein-coupled receptor G6)
- MYH9 (myosin heavy chain 9)
- HNRNPH1 (heterogeneous nuclear ribonucleoprotein H1)
- YWHAE (tyrosine 3-monooxygenase/tryptophan 5-monooxygenase activation protein epsilon)
- HDGF (heparin binding growth factor)
- ATP5F1B (ATP synthase F1 subunit beta)
- GADD45A (growth arrest and DNA damage inducible alpha)
- EEF1G (eukaryotic translation elongation factor 1 gamma)
- YWHAZ (tyrosine 3-monooxygenase/tryptophan 5-monooxygenase activation protein zeta)
- RPLP0 (ribosomal protein lateral stalk subunit P0)
- RPL7 (ribosomal protein L7)
- MYC (MYC proto-oncogene, bHLH transcription factor)
- RPL17-C18orf32 (RPL17-C18orf32 readthrough)
- COX4I1 (cytochrome c oxidase subunit 4I1)
- RPS29 (ribosomal protein S29)
- KRT8 (keratin 8)
- RPS16 (ribosomal protein S16)
- SSB (small RNA binding exonuclease protection factor La)
- RPS20 (ribosomal protein S20)
- CCT5 (chaperonin containing TCP1 subunit 5)
- DDX56 (DEAD-box helicase 56)
- RPL27 (ribosomal protein L27)
- RBM3 (RNA binding motif protein 3)
- RPL7A (ribosomal protein L7a)
- S100A10 (S100 calcium binding protein A10)
- RASAL2 (RAS protein activator like 2)
- RPL38 (ribosomal protein L38)
- EIF5AL1 (eukaryotic translation initiation factor 5A like 1)
- RPL37 (ribosomal protein L37)
- FOSL1 (FOS like 1, AP-1 transcription factor subunit)
- NOLC1 (nucleolar and coiled-body phosphoprotein 1)

Decreased expression (100):
- GAPDH (glyceraldehyde-3-phosphate dehydrogenase)
- PSD3 (pleckstrin and Sec7 domain containing 3)
- TP63 (tumor protein p63)
- NFAT5 (nuclear factor of activated T cells 5)
- IMMP2L (inner mitochondrial membrane peptidase subunit 2)
- HLA-B (major histocompatibility complex, class I, B)
- SEMA3A (semaphorin 3A)
- GBE1 (1,4-alpha-glucan branching enzyme 1)
- RASSF8 (Ras association domain family member 8)
- GPRC5A (G protein-coupled receptor class C group 5 member A)
- FMNL2 (formin like 2)
- DLG1 (discs large MAGUK scaffold protein 1)
- STAT1 (signal transducer and activator of transcription 1)
- SLC38A2 (solute carrier family 38 member 2)
- ZMYND8 (zinc finger MYND-type containing 8)
- EHBP1 (EH domain binding protein 1)
- SLC4A7 (solute carrier family 4 member 7)
- SRGAP1 (SLIT-ROBO Rho GTPase activating protein 1)
- EIF2AK2 (eukaryotic translation initiation factor 2 alpha kinase 2)
- TSC22D1 (TSC22 domain family member 1)
- PTK2 (protein tyrosine kinase 2)
- PTPN12 (protein tyrosine phosphatase non-receptor type 12)
- ERRFI1 (ERBB receptor feedback inhibitor 1)
- TM4SF1 (transmembrane 4 L six family member 1)
- WARS1 (tryptophanyl-tRNA synthetase 1)
- JMJD1C (jumonji domain containing 1C)
- RERE (arginine-glutamic acid dipeptide repeats)
- ANKRD12 (ankyrin repeat domain 12)
- MT2A (metallothionein 2A)
- SERPINE1 (serpin family E member 1)
- IGF2BP3 (insulin like growth factor 2 mRNA binding protein 3)
- DST (dystonin)
- AGAP1 (ArfGAP with GTPase domain, ankyrin repeat and PH domain 1)
- BCAR3 (BCAR3 adaptor protein, NSP family member)
- CD44 (CD44 molecule (IN blood group))
- ERC1 (ELKS/RAB6-interacting/CAST family member 1)
- ERO1A (endoplasmic reticulum oxidoreductase 1 alpha)
- TXNRD1 (thioredoxin reductase 1)
- USP34 (ubiquitin specific peptidase 34)
- IL1RAPL1 (interleukin 1 receptor accessory protein like 1)
- RIGI (RNA sensor RIG-I)
- EXOC4 (exocyst complex component 4)
- WWTR1 (WW domain containing transcription regulator 1)
- KMT2E (lysine methyltransferase 2E (inactive))
- TMSB10 (thymosin beta 10)
- CAPRIN2 (caprin family member 2)
- NPAS2 (neuronal PAS domain protein 2)
- IFI6 (interferon alpha inducible protein 6)
- SERPINA3 (serpin family A member 3)
- RAD51B (RAD51 paralog B)
- LDHA (lactate dehydrogenase A)
- MT1E (metallothionein 1E)
- TXNIP (thioredoxin interacting protein)
- WSB1 (WD repeat and SOCS box containing 1)
- FNIP1 (folliculin interacting protein 1)
- PARP14 (poly(ADP-ribose) polymerase family member 14)
- RNF213 (ring finger protein 213)
- IFITM1 (interferon induced transmembrane protein 1)
- CADM2 (cell adhesion molecule 2)
- SMURF1 (SMAD specific E3 ubiquitin protein ligase 1)
- SP100 (SP100 nuclear body protein)
- BRWD1 (bromodomain and WD repeat domain containing 1)
- ARHGAP5 (Rho GTPase activating protein 5)
- HIVEP3 (HIVEP zinc finger 3)
- BIRC6 (baculoviral IAP repeat containing 6)
- PDE10A (phosphodiesterase 10A)
- FBXO11 (F-box protein 11)
- SMYD3 (SET and MYND domain containing 3)
- ADAM10 (ADAM metallopeptidase domain 10)
- SRPK2 (SRSF protein kinase 2)
- ANKIB1 (ankyrin repeat and IBR domain containing 1)
- ZNF292 (zinc finger protein 292)
- ANKRD11 (ankyrin repeat domain 11)
- MACF1 (microtubule actin crosslinking factor 1)
- YEATS2 (YEATS domain containing 2)
- KMT2C (lysine methyltransferase 2C)
- EFNA5 (ephrin A5)
- CMIP (c-Maf inducing protein)
- ASH1L (ASH1 like histone lysine methyltransferase)
- TNS3 (tensin 3)
- TTC28 (tetratricopeptide repeat domain 28)
- CSMD3 (CUB and Sushi multiple domains 3)
- ZDHHC14 (zDHHC palmitoyltransferase 14)
- RAB7A (RAB7A, member RAS oncogene family)
- GSK3B (glycogen synthase kinase 3 beta)
- RUNX1 (RUNX family transcription factor 1)
- ARID4B (AT-rich interaction domain 4B)
- FAF1 (Fas associated factor 1)
- ENO2 (enolase 2)
- ASAP1 (ArfGAP with SH3 domain, ankyrin repeat and PH domain 1)
- SMURF2 (SMAD specific E3 ubiquitin protein ligase 2)
- IFIT3 (interferon induced protein with tetratricopeptide repeats 3)
- DPYD (dihydropyrimidine dehydrogenase)
- EPHA4 (EPH receptor A4)
- PARD3 (par-3 family cell polarity regulator)
- ZC3HAV1 (zinc finger CCCH-type containing, antiviral 1)
- MINDY2 (MINDY lysine 48 deubiquitinase 2)
- MT1X (metallothionein 1X)
- PUM1 (pumilio RNA binding family member 1)
- PRELID2 (PRELI domain containing 2)
